Glomeruli Isolated Podocyte-Specific Bpix GSE138774 1
Mus musculus, Enrichr library RNAseq Automatic GEO Signatures Mouse

Study: GSE138774
Set type: genes differentially expressed between conditions of a GEO RNA-seq study

Up-regulated or higher (247):
Fcgr2b Cd36 Akr1d1 Pnp Atxn1 Notum Mccc1 F13b Slc16a9 Kcnk5 Pdp2 Fech Dhtkd1 Acad11 Ttll4 Ca3 Ces2b Cyp2d12 Cyp2j13 Hykk Rspry1 Ces2c Gnmt Armc12 Pappa2
Ces1g Eci3 Srd5a2 Nsdhl Slc22a4 Hsd17b12 C3 Cdadc1 C8g Acsm3 Ctbs Sec24a Bco2 Cbs Ca9 Rdh10 Hpd Acsf3 Pipox Tmem254 Fasn Herc3 Ehhadh Ugt3a1 Hoga1
Tlr12 Sema4d Idi1 Serpina1a Acad12 Fmnl1 Shpk Adk Cth Isoc2b Hps5 H4c8 Habp4 Ndufaf7 Ces1e Slc27a2 Urah Slc9d1 Fam89a Nudt12 Slc9a3 Arsg Tex56 Tm4sf4 Acy1
Prepl Degs2 Olfm3 Lipo3 Azgp1 Ints2 Slco1a6 Cym Slc25a21 Gsta2 Abat Cckar Gpt Slc60a2a Tmt1a Sfrp5 Cyp2a5 Nxpe3 Bend5 Ugdh Cyp4a12b Dars1 Dmgdh Nqo1 Selenbp2
Rnf145 Mgat2 Cyp2c23 Mbl1 Cdc14b Fbxo36 Pctp Ldc1 Paqr7 Ldhd Slc13a1 Fbxl4 Xbp1 Nat8 Marchf6 Ifrd2 Mfsd2a Osgin1 Mmut Far1 Gsta3 Cndp1 Irak2 Pex1 Gm10163
Piga Mtrex Dpyd Hnmt Atraid Apex2 H2bc4 Arhgap42 Med14 Dnase1 Tle3 Nek6 Msx2 Bphl B3gat2 Dnajc12 Tmprss9 Aldh7a1 Msmo1 Samd8 Pdzd2 Fzd5 Gys2 Isca1 Gm10240
Mia2 Sugct Susd2 Bdh1 Sucnr1 Srr Insig1 Ces1f Lrrk2 Cyp2d9 Nadsyn1 Acox3 Gfpt1 Pex3 Timd2 Tmem14c Inmt Csad Apob L2hgdh Bmpr1b Plg Gk Aadat Kansl1l
Sc5d Stard3nl Scrn3 Slc3a1 Aqp3 Ppp1r21 Ropn1l Cat Edem1 Slc7a13 Brap Rtraf Nt5dc1 Cyp2f2 Cyp4a12a Aldh2 Acy3 Acss2 Mtor Ugt1a7c Malrd1 Napsa Cyp4b1 Tent4b Pigr
Slc18a1 Slc67a1 Mturn Herc4 Cyp2a4 Bhmt Aass Ksr2 Gcnt2 Ugt1a6b Dync2li1 Dusp4 Aldh6a1 Acox2 Rffl Ftcd Acbd5 Fhl1 Kmo Man1a Setd6 Agps Afmid Slc33a2 Pex5l
Acad10 Hsf2bp Hexb Gm13370 Apoh Ido2 Nlrx1 Fmo5 Upp2 Frzb Slc6a18 Pi4ka Dhrs1 Cyp4a31 Cxcr3 Pm20d1 Sik1 Glt1d1 Amacr Fbxo8 Zfp874a Osbpl8

Down-regulated or lower (250):
Pimreg, Ncapg, Lhfpl2, Chaf1a, Sgip1, Plp2, Rad51, Sox12, Mns1, Kif15, Sptbn5, Dlgap5, Cdc6, Sema3g, Chaf1b, Pdgfrb, 2610318N02Rik, Ccm2, Rtraf-ps, Gm5898, Pcdhb9, Ckap2, Shisa3, Lsmem1, Ifit1,
Gtse1, Rab13, Ccnb2, E2f7, Kif2c, Gpx7, Ankrd63, Smc2, Trip13, Depdc1a, Smc4, Mcm3, Chek1, Incenp, Zdbf2, Col1a2, Col3a1, Pclaf, Espl1, Shisa9, Rrm1, Cbln4, Tuba1b, Myl7, Nuf2,
Nrxn1, Col5a1, Col4a2, Nsl1, Cdca7, Sgo1, Wscd1, Ube2c, Pck2, E2f8, Cdkn1a, Nusap1, Lmnb1, Synpo, Iqgap3, Ccnb1, Trim59, Gm11400, Cenpu, Hnrnpa1, Mcm7, Podxl, Fancb, Troap, Bub1b,
Fbn2, Cenph, Cenpe, Kif14, Mcm5, Plk1, Ucp2, Ntrk2, 3110070M22Rik, Ckap2l, Mid1, Ankrd12, Dtl, Cdca8, Mki67, Aspm, Npdc1, E2f1, Mpzl1, Kif11, Pde4a, Knl1, Iigp1c, Mcm6, Kif4,
Depp1, Hmmr, Cdk1, Anln, Foxm1, BC030867, Mybl2, Sgk1, Cd34, Cep55, Trim71, Pla2g4b, Col6a3, Sox11, Crabp1, Nphs1, Bmper, 9930111J21Rik2, Plat, Jazf1, Slfn9, Xkr5, H2-Q6, Rpl21, Ccdc80,
Hdac1-ps, Cdc20, Nphs2, Disp2, Col6a2, Kif18b, Casp7, Acsf2, Lama2, Nid1, Ankrd35, Pole, Hirip3, Melk, Sec14l2, Itga8, Hells, Atp13a4, Top2a, Paqr6, H2-Q7, Brca1, Sack1d, Exo1, Slc9a5,
Esco2, Ncapd2, Col4a1, Fignl1, B4galt4, Lig1, Bub1, Ccna2, Pif1, Cdca2, Sox4, Col15a1, Ncaph, Cdca5, Adamts5, Vmn2r-ps114, Dscc1, Htr7, Gm6969, Erdr1x, AC149090.1, Wdr62, Tcf19, Pkmyt1, Aurka,
Kcnmb2, Ccnf, Ppp4r1l-ps, Nrm, Pxdn, Mylk3, Sgo2a, Sfrp2, Stil, HIST1H2AP, Rad54l, Aurkb, Gins2, Socs3, R3hdml, Zwilch, H1f10, Plk4, GM21860, Ndc80, Phf19, Serpine2, Ncam1, Ehd3, Kntc1,
Tedc1, Boc, Mis18bp1, Gm8113, Evl, Cenpf, Sfi1, Tpx2, Atad2, Abhd8, Clspn, Emcn, Frem2, Lamc1, Iglon5, Mxd3, Tacc3, Ttk, Chtf18, Cenpa, Diaph3, Prr11, Psrc1, Lrmda, Ppihl,
Racgap1, Kif20a, Kif23, Selenow, Cuedc1, Sparc, Jpt1, Rad51ap1, Kif22, Tubb5, Dnah8, Prc1, Cdc25b, Arhgap19, Tmem132a, Neil3, Gm6211, Kifc1, Ncapg2, Nrep, Serpina3g, Uhrf1, Mad2l1, Gm21748, Cd276
